Organism: Mus musculus (genes given as human orthologs)
Source: ChEA3 benchmark signatures
Content: genes that go down after a single transcription factor is knocked out, knocked down or overexpressed (GEO study)

Genes (247):
CYP26A1, ATP5PF, SLC47A1, MAOB, FTCD, UGT3A1, CHCHD2, FABP1, ECI1, ABCG8, PPP1R3C, FXYD1, ACOX1, HMGCL, LRP1, GPAM, HSD17B4, STARD10, IGFBP2, PSMB3, NDRG2, RARRES1, PTTG1IP, HSD17B13, HSPA5,
ATP5F1D, ACADVL, SERPIND1, CPOX, CPS1, PAQR9, GSTZ1, CPT2, ANGPTL4, RNA28S5, PERP, SC5D, ASPG, MMD, ABCG5, DDT, APOC1, FERMT2, SQOR, SLC27A5, DHRS3, EBPL, BHMT, SREBF1, UROC1,
LPCAT3, KYAT3, NDUFB11, UGDH, IDH1, FGB, HYI, RIDA, FAABTP, HAO1, HADH, ARRDC3, HACL1, HADHB, PIGR, F2, BTG1, SEC14L2, ACADL, ASL, FMO1, EPHX2, DHRS4, SUCNR1, SMDT1,
TYMP, AGT, SLC25A47, SERPINF2, HSD17B11, CYP7B1, AHCY, ARG1, GLO1, PPDPF, RETSAT, ITIH3, AGPAT3, SLC25A20, CYC1, DDC, AQP8, PEMT, PARK7, SIGMAR1, GCDH, C8B, COXFA4, GSTK1, GPX1,
DPY19L3, GOT2, GPD1, SERPINC1, LONP2, ETFDH, FBXO21, SEPHS2, DECR2, FGG, QDPR, ACAA2, SUOX, TMEM150A, COQ8A, LACTB2, DCXR, CYP8B1, GNA12, RARRES2, HADHA, CBR1, BCL6, ABCB11, APOA2,
SGK2, PAICS, INMT, PYGL, ACAD11, SCARB1, ECH1, ABCD3, GLDC, ALDH1A1, HMGCS2, EDEM1, EEF1A1, GCK, FPGS, FCGRT, SFXN1, OAF, GLUD1, ACSF2, NDUFS1, CLDN1, NR0B2, OBP2A, SAA4,
PREPL, GSTP1, DIO1, CAT, TOMM7, FADS2, ARL6IP1, ME1, LDHA, PXMP4, ACBD5, ALDH3A2, ALDH9A1, GAPDH, HSD17B10, BBOX1, SHMT1, RPS26, GNMT, LMAN2, ADTRP, PPARA, ST3GAL5, S100A10, NDUFS2,
SLC25A10, NDUFA10, HGD, ECI2, PEX16, PLIN2, PSAP, NIPSNAP1, CLPX, BCKDHA, COX6B1, HAAO, BAAT, ERBB3, ABHD3, RNF125, DECR1, CISD1, ACSL1, PPP1R3B, RPL28, FMO5, CYP27A1, SLC25A22, CERS2,
CHCHD10, COPS6, EIF1, ESD, KYAT1, MLXIPL, PLS3, GLS2, APOE, COX6A1, ACOT12, CROT, ANGPTL3, MFSD2A, UBA52, CDO1, ETFB, C8G, CITED2, FGA, KMO, IDO2, TMEM14C, ACSL5, HYOU1,
ELOVL3, PFKFB1, UBE2H, MDH1, ACSM3, SLC27A2, GABARAPL1, TM7SF2, CHPT1, GJB1, DHCR24, SLC2A2, PGM2, ACADS, HSDL2, HAL, SDC4, AMDHD1, FITM1, MTARC1, PECR, CREB3L3

Experiment: PPARA KO MOUSE GSE18564 CREEDSID GENE 543 DOWN
